Genes Up-Regulated In Foxp2/Olfm3-expressing Neurons Of zQ175DN Vs WT PMID32681824
Homo sapiens, Enrichr library HDSigDB Human 2021

Study: PMID:32681824
Set type: gene signatures collected for Huntington's disease research
Resource: https://www.hdinhd.org/

Genes (198):
ABLIM1, ABR, ACYP2, ADCY2, AGBL4, ANK2, ANKFN1, ANO6, ARB2A, ARHGAP39, ARID5B, ASIC2, ATP1A3, ATP1B1, ATP8A2, ATP9A, BICRA, BRINP3, CACNA1B, CACNA1E, CACNA2D1, CAMK1D, CAMK2D, CAMTA1, CATSPERE,
CCDC85A, CDC42BPA, CDH10, CDH18, CDH8, CDK14, CNTN3, CNTNAP2, CNTNAP5, CREB1, CUX1, DENND1A, DGKB, DGKI, DHX30, DLGAP1, DMD, DNAAF9, DNM1, DOK6, EDIL3, EHMT1, EPB41L4B, EPHA6, ESRRG,
EVL, EXOC4, EXOC6B, FBXW4, FGF12, FLNB, FNDC3B, FOXN3, FRMD4A, FRMD5, FRMPD4, GABBR2, GABRB1, GALNT16, GARNL3, GMDS, GPM6A, GPR45, GRIA1, GRIA4, GRID2, GRIK4, GRM3, GULP1, HCN1,
HIVEP3, IGF1R, ITCH, ITSN2, KCNB2, KCND3, KCNIP1, KCNMA1, KCTD8, KDM2B, KDM6A, KIAA0825, KIF1A, KIF5A, LARGE1, LHFPL3, LINGO2, LRP1B, LRPAP1, LRRTM4, MAGI2, MAGI3, MAP2, MAST4, MCTP1,
ME3, MED13L, MEIS1, MGAT4C, MGLL, MKLN1, MORF4L1, MT-CO2, MT-CO3, MT-ND1, MT-ND4, MYO16, NAV2, NKAIN2, NLGN1, NR3C2, NRXN2, NTM, NXPE4, OGT, OSBPL9, OTUD7B, PAK5, PARP8, PCCA,
PCDH9, PCSK1N, PDE1A, PDZRN4, PHC2, PHLPP1, PID1, PLXNA4, PPFIA2, PPM1E, PPM1H, PRKAR1B, PTCHD4, PTK2, PTPRD, PTPRT, QTMAN, RABEP1, RALYL, RANBP17, RBFOX3, REPS2, RERE, RIMBP2, RSRP1,
RUFY3, RUNX2, SCAPER, SEMA3A, SERGEF, SGCZ, SHANK2, SLC24A2, SLC4A10, SLC7A14, SLC8A1, SLIT1, SLIT2, SNRPN, SNTG1, SNURF, SNX29, SNX29P2, SOBP, SRGAP3, SRRM4, ST6GALNAC3, SYBU, SYN1, SYN3,
SYT7, TBL1X, TBL1Y, TCF4, TENM1, TENM3, THRB, TMEM117, TMEM196, TMTC1, TNR, TTC28, TULP4, UBE3A, UPP2, USP29, UTY, VSNL1, VWC2L, XKR4, ZBTB20, ZNF483, ZNF76
